Set: DA-49-ZD74_10uM
Species: Homo sapiens
Database: Harmonizome dataset NIBR DRUG-seq U2OS MoA Box Gene Expression Profiles
Description: Dose=10uM, Latanoprost, Prostaglandin F agonists targeting PTGFR (Novartis, 5311221)
Link: https://pubchem.ncbi.nlm.nih.gov/compound/5311221
Set type: drug perturbation
Association: gene-drug perturbation associations by differential expression of gene following drug perturbation
Measurement: gene expression by RNA-seq

Increased expression (32):
BUD31, RPL37A, FAU, RPS5, MYL6, RPLP2, MYL2, NME1, RPL31, C19orf33, PSMB3, POLR2L, RPL28, RPS7, GNA12, ROMO1, RPS15, SNRPD2, FBXW5, RPS24, TUBB, RPL18A, S100A2, S100A6, TMEM114,
ATOX1, IFI27L2, POLR2F, TMSB10, ATP5MG, COX7C, PSMB6

Decreased expression (13):
OTUB1, SHKBP1, PKM, BET1, ERO1A, PDAP1, PTPN2, GDE1, DCTN5, NAA60, SPSB1, GALNT10, ZSCAN29
